FUS (DataSet_02_155)
Homo sapiens, KnockTF

Method: differential expression after knockdown or knockout of a transcription factor or cofactor; direction is not given

Most changed genes, in the source's order (500):
FMN1, SGSM1, ZNF385B, SYT1, TNFSF13, NACAD, KATNAL2, LOC100294362, PHF21B, ZNF827, DISP1, YBX2, ANKRD44, STK32A, PRDM16, STAT4, KCND2, GAB4, NBL1, GNAO1, SLC25A34, HHIPL2, SLC4A3, ITK, ITGA6,
SLC13A5, CRB2, HKDC1, SYCP3, PALLD, HIC1, TMPRSS15, RSPH10B2, TMEM63C, SCRT2, SLC16A10, LOC100268168, PLB1, KCNK2, TRPM1, DOCK10, MAGEA11, SSPOP, LPA, HAL, TNS4, ACSM2B, PPP1R13B, YAP1, DGKI,
TBC1D26, FAM53A, TMPRSS9, FCGBP, DUSP6, KLRK1, HLA-DPA1, ABLIM1, DNAH11, HHLA2, DUOXA1, RAB37, EGR3, FAM41C, KRT222, SCNN1D, ZNF470, TLR1, ARG1, HSD11B2, C1orf21, ALDH1L1, MTUS1, LRIG1, HMGA2,
NPY1R, CDH1, NLRC5, TMEM59L, PRUNE2, ABCA10, FREM1, NPNT, SAMD12, DISP3, HSD17B14, IGFBP3, CFAP184, STOX1, WFS1, CDH23, FARP1, DTX3, HES2, FAM171B, FJX1, CACNB4, CACNA1E, H2AC19, FRY,
ESPN, LY6G5C, MGAM, NCF4, KLF8, NTRK3, ARK2C, ITGAM, ZBTB20, PCDHGA10, ERC2, CEACAM1, ABCA9, BST1, EBF4, ROS1, OGFRL1, GRIA3, GARIN1B, LEMD1, NFAM1, MUSTN1, STRC, TLN2, SPIB,
KCNMB4, ATP10D, ZNF568, RPH3AL, CXCL16, ANK2, ANKRD33, PPIL6, COL9A1, PRSS45P, CFHR1, TMPRSS13, ADAMTS9, LOC100134368, ATP8A1, SH3D19, CD4, RASGRF1, ALDH3A2, MYLK2, AMOT, SIK1, PARP8, TRIM46, ADCY1,
CXorf58, PKNOX2, HSPA12A, MTNR1A, ALCAM, SERF1A, SLC22A13, CHST15, KIRREL1, CARMIL3, SIGLEC14, TMEM207, JOSD2, LOXL2, NKAIN1, TEKT2, NECAB2, THAP10, TIPE2, PLEKHB1, PGC, WFIKKN1, BICDL1, TRIM55, CNTN5,
COPZ2, ADCY4, SCN5A, SPOCK2, TRIML2, RIN3, TDRD6, RUNX3, VCAN, NLRC4, ANO1, SLC22A1, SH2D4B, DKFZp434J0226, MX1, CMTM1, ZAR1, PRTN3, TIMP3, RAPGEF4, CD74, DTNA, TJP3, GZMM, TGFB1I1,
FUS, IL33R, ARHGAP44, FGF22, NID2, GCK, SLC26A8, PAPPA2, ZNF541, TNFRSF19, MCHR1, DAGLA, MNDA, KCNH8, DNAH17, ELFN1, GREB1, PLVAP, OR1F1, GBP4, PALM2AKAP2, PLSCR4, HSPB6, GNGT1, ATL1,
OR13A1, ARTN, TANC1, DHRS9, DNAI4, TPPP3, GCNT1, PDF, REPS2, ENTPD8, LOC440028, PAEP, MEIG1, ACSBG2, CALML6, ZNF790, H1-5, ENAH, SPATA22, AUTS2, NRN1L, LTF, IKZF2, C5AR1, ITGAX,
ARC, SLC22A17, WNT11, SECTM1, METTL27, ZNF648, THAP8, RRAD, LOC645434, C16orf46, MATN1, ARHGEF5, MYBPC2, RAB34, CATSPERE, MBLAC1, DACH1, PLEKHG6, BOLA1, IL5, CARMIL2, MACROH2A2, ARHGEF17, NLRP7, OR2T8,
EPS8L3, FXYD7, LCTL, VRTN, NPHS1, CCDC13, NAALADL1, VNN2, ATAD3C, SLC4A11, SAXO5, FAM186B, SDC1, CNIH3, CLUL1, HSPA6, THSD7A, GRAMD1B, LRRC32, LPAR6, GCNT3, NKD1, ADAMTS10, PSD2, MPZL2,
ACAN, PLA2G4D, PROK2, CD300A, MN1, TNFRSF10D, CSPG4, ZNF843, KCNE1, CRIP2, EGFL6, C1orf141, PKD1L3, SLC12A5, AMH, PMFBP1, ABHD14A, PRKD1, CT47B1, SEMA3E, FLT1, F2RL1, DENND2B, STC1, CYGB,
PCDHGA9, MANEAL, RGS16, CEACAM19, IL32, CGN, RDH12, ALDH3B1, SOD3, TM4SF1, CPA5, BOLL, MASP2, CAMK2A, ETV2, SPAG8, GPR84, RBM46, SMAD1, BRSK2, NPB, HECW2, FBXO43, H2AC12, APP,
SLC2A9, GHR, CAPN5, OMP, HSD17B6, GALNT3, NRCAM, WDR64, C1QTNF12, FOSL2, LGSN, GPR161, TUBG2, SLC4A4, EPDR1, PDGFRB, PRKCG, LAMC1, RNF144B, RGL1, UNC80, CRIM1, ZNF837, SHANK1, DNAAF8,
APBB1, SAMD14, COL8A2, KIF19, IGFBP4, ANKRD20A4P, AEBP1, ASCL1, ADAMTS13, SLC16A3, ABLIM3, SH3PXD2B, ST8SIA5, C10orf95, GPR132, CAPNS2, VEPH1, ENG, RIC3, TUBA8, LCNL1, PTPRN, RPH3A, GATA3, FBP2,
SYNPO, TBC1D10C, COL4A6, LOC728752, PRR22, COL6A2, KLHL10, CARMIL1, OLAH, NMRAL2P, PLPPR3, MPP2, ADAM11, TGFB2, MSI1, NKX3-1, PCDHGB6, HOXC13, REEP1, RASGEF1C, GJC2, HESX1, ADHFE1, FAM174B, CAB39L,
CD207, CD274, GSDMD, H19, CELF4, ATP13A4, KLK14, CIDEB, GOLGA8IP, IL4I1, ANKDD1A, LRP2, SH3RF2, ZNF556, SIPA1L3, BIN1, MYH7B, INMT-MINDY4, CATSPERB, ACE, CPN1, FGFR1, CCDC110, TGM1, TNFRSF10C,
MUC4, SYN3, VSIR, MMP11, MSR1, MYLK, DOCK3, NRP1, JAG1, TULP2, BTNL8, RASGRF2, GABRG2, OTOF, GRIN3B, PROX1, HPCA, KIRREL2, DYDC2, ANO3, SERPINE2, EMILIN1, CBLN3, CACNG8, FNDC7,
GPR174, UBASH3B, PPP1R3A, SLC5A11, SLC1A7, FHIP1A, PRTG, PLAC8L1, NEUROG2, NOX5, PRAG1, TAFA2, FGD3, PODNL1, KLK8, PDCL2, COL25A1, CYP11A1, RYR2, MYL9, TAC3, RAB40A, WDR97, ABCB4, ATP6V1G2
